Set: LATS2
Organism: Homo sapiens
Source: Harmonizome dataset CM4AI KOLF21J CRISPRi Gene Perturbation Atlas
Set type: gene perturbation
Association: gene-gene perturbation associations by differential expression of gene A following perturbation of gene B
Measurement: gene expression by RNA-seq
large tumor suppressor kinase 2. This gene encodes a serine/threonine protein kinase belonging to the LATS tumor suppressor family. The protein localizes to centrosomes during interphase, and early and late metaphase. It interacts with the centrosomal proteins aurora-A and ajuba and is required for accumulation of gamma-tubulin and spindle formation at the onset of mitosis. It also interacts with a negative regulator of p53 and may function in a positive feedback loop with p53 that responds to cytoskeleton damage. Additionally, it can function as a co-repressor of androgen-responsive gene expression. [provided by RefSeq, Jul 2008] (NCBI Entrez Gene Database, 26524)

Increased expression (269):
VSIG10L, HAO2, ARX, APOL6, TPM1, SIM2, OTOP3, FUT6, TEX12, ARMC7, OPRL1, RERGL, FGR, RSPO3, LTF, ICAM2, CD274, RIPOR2, NIM1K, FKBP1C, LRRN4, OR56A3, CIMAP1B, GOT1L1, OR11H4,
BSND, NCALD, PI16, HES3, SLC5A7, ZNF467, SCN2B, NMUR2, SLC26A4, SCGB3A1, MAGEA3, VWA5B2, TSGA10, SLC35G5, SLC46A3, CAPNS2, OR10A4, GJB1, WNT8A, OR5V1, MRC1, TPPP, NMUR1, SPAG8, XAGE3,
ANKRD45, OR6J1, KRTAP5-3, COPZ2, KIF2A, SPP2, LRRC53, SULT1A4, MLEC, ADH1B, SSTR3, PECAM1, UBE2U, NOTUM, SMCR8, OR2AJ1, CENPN, DRC11L, GBP1, ROPN1L, GPX5, ELOVL3, KRT86, TAF9B, APOBEC3A,
NEBL, FOXC2, FCMR, RTL1, ALDOB, SELE, CIMIP2C, THSD8, CTXND1, SERTM2, DEFB131A, IHO1, SEPTIN12, CBY2, LHFPL6, MYOCOS, NIPSNAP2, GPR37L1, KL, ROPN1, CATSPER3, VIM, PCDHB11, RHOXF2, GNAI3,
CD300LG, DNMT3L, TBX21, SYCP2, MEP1A, DNAJC5, OR2AT4, CXCL16, ASIC3, LRRC71, OOSP1, SBSN, MS4A13, GSR, CLDN22, EXOC3L4, TLR6, SCRT2, ZIC5, CST11, ACSM5, ERICH2, OR56A4, HPGDS, SYNE3,
OR2V2, TBKBP1, ZNF625, TYR, C10orf71, MYF6, LRRC43, NPPA, DRC7, PDCD1, ANKRD62, TSPAN32, SPRN, PRP4K, DFFB, SMPD1, APOF, F2RL3, CPA4, AHI1, OCM, SPATA31G1, RBM24, DMRT2, DCT,
CDH17, PRSS38, PSG8, TBX1, MAPKAPK3, CALY, CGB7, CAPSL, THBD, LGALS12, ORM2, KLK15, KLK12, C20orf144, SST, CD27, POU3F2, ERVV-1, DMRTB1, MSANTD1, PGPEP1L, TAS2R46, TPH1, OR14A2, GOLGA8T,
DSPP, GALP, GPRC5A, AMIGO3, ABRA, STOML3, LOXL2, ASCL2, GOLGA8Q, RNASE7, MMP10, DNAJB8, KIF12, LHX6, DDX4, STARD13, ANKRD2, RHAG, SERPINC1, TRIML1, SLC36A2, SPNS3, CLCNKA, MANF, EXOG,
HECW1, DNAAF8, NUFIP2, PCDHA1, KCNK15, PAPOLG, TECTA, TBC1D4, PPME1, SYNPR, NXPH2, LYPD1, SERPINA10, AEBP2, PCDHGA12, TPM2, ENTR1, MAST4, NR1D1, KDM1A, KNL1, PON3, CARS1, HTR1A, GFPT1,
STK39, ZMAT3, KIFBP, MYO5C, SALL4, ITGB5, SEPTIN11, PCDH7, SNX4, ZNF587B, SIAH2, DCAF17, ALOX12, DPH7, TUBB4B, PCYT2, RANBP2, CLN6, POLR1A, BGLAP, MYH9, RAI1, NXPH1, SCN9A, SNX25,
MPHOSPH8, XPC, COL18A1, INPP5B, SLC30A9, PARS2, LAMB1, PSMC3IP, RAB43, DDX54, TRMT44, SLC49A4, NRP2, MTCP1, ADAM9, ZC3H7B, EID1, AARS2, TLL2

Decreased expression (123):
DHFR2 POU2F3 LDB2 LATS2 C8orf48 CD63 CD164L2 TMEM71 TDRD7 SHE ZC3H7A OIT3 DCLRE1C SOST TMEM184C ADAMTS18 DCST1 TCN1 BAAT RFPL3 RAP2A NFIA SRGN ASB4 OR52E5
KCND2 MOB3B RANBP9 TM6SF1 LOX AGTR1 SELPLG PARP3 AKR1C2 DCAF4L1 TMEM100 SLX1A TGM4 PDE11A DHRS7B UBQLN1 TSLP RBM28 HYLS1 PLEKHG7 PLEKHF2 AGPAT2 CHST5 EMILIN1 SRP9
NOVA2 CTBP1 FBP2 ATP2C1 APC2 CTNNBIP1 TBCEL SRSF5 TOR1A PFN4 CES3 SMIM1 PTMS PPP6R1 IFITM1 SEMA3C NDUFB4 TRPS1 ATP5F1D GPN2 PRMT8 NPNT PEX13 SLC9B1 TP63
CSNK2A3 BTNL8 ITIH4 TNRC18 ARK2C SLC24A4 CCDC74B NPY AP2A1 FAM133A ADH5 TMEM132B RAB37 RBM15 CIDEB CBX2 DDX39B SSH3 DDT NPIPA5 TERF1 EME1 BROX SAMHD1 NEU3
UQCC3 PFDN5 FAAP24 BMPR1B PGPEP1 STN1 GDAP1L1 EIF3E LRIG2 TRIM36 LRRC27 APOL2 SOX4 NOD1 FLVCR1 LMO4 NALF1 C17orf58 WHR1 APOLTP NBEAL1 SDCCAG8 ORAI2
